Gene list: Terazosin-657 mg/kg in Water-Rat-Heart-5d
Species: Rattus norvegicus
Database: Enrichr library DrugMatrix
Set type: genes differentially expressed in rat or human cells and tissues after a compound
Resource: https://ntp.niehs.nih.gov/drugmatrix/

Up-regulated or higher (301):
Rere, Psmc2, Prr14, Hadh, Ankrd10, Efr3a, Scn4a, Ehd2, Cs, Rnasek, Tyrobp, Selenof, Sdcbp, Tspan3, Rps15, Oxa1l, Psma4, Bola1, Stard7, Myh11, Ptpn11, Rpl23, Fam76a, Echdc2, Dennd5a,
Tmem38a, Asxl1, Trappc13, Ywhah, Snx33, Habp4, Pop5, Clic5, Dgat2, Nploc4, Ldhal1, Ints14, Schip1, Tsc22d4, Tnni3, Fblim1, Psmb10, Htra3, Txndc15, Fuom, Ipo13, Chchd3, Tcea3, Rhoa, Med1,
Adam15, Rnase4, Zfand6, Pmp22, Acadm, Banf1, Ube2j2, Nlgn2, Psmd12, Rexo2, Cxxc5, Cops6, Hectd1, Stard10, Hk1, Vdac2, Mlip, Rpl39, Rbbp6, Mrpl28, Copa, Ubr4, Plbd2, Mrps12, Slc7a6,
Tarbp2, Mxd4, Dusp11, Eln, Hip1, Atosb, Hspe1, Trim35, Btbd1, Kgd4, Atp1b1, Tfam, Mmp2, Spop, Kcna2, Phyhip, Aoc3, Trim63, Tjp1, Dnaaf9, Mknk1, Decr1, Ahdc1, Slu7, Tsen34,
Khdc4, Vegfa, Pgm5, Tubb4b, Scn7a, Golga7, Maf1, Mgp, Bola3, Eef2, RGD1561639, Lamp1, Flna, Acaa2, Eif5b-ps1, Lsm5, Ankmy2, Gdi2, Ltbp4, Hrc, Mtm1, Dkk3, Mrpl16, Ccdc47, Plxnb1,
Rps19, Arl6ip5, Nrbp2, Mmp15, Dnlz, Lsm14a, S100a4, Dnpep, Cidea, Sdf4, Rarres2, Urgcp, Wls, Mpnd, Rps6, Serbp1, Ppp1cb, Ndufa5, Vps51, Ctbp1, Sorbs1, Cnppd1, Lhfpl6, Tmed2, Zfp36l2,
Samm50, RGD1561117, Ucp1, Ctdsp1, LOC100125365, Kansl3, Psmb7, Anp32e, Ccn3, Sytl2, Fgf9, Epha4, Baz1b, Ndufb5, Akt2, Hmgn3, Pnpla2, Prodh1, Dhrs7c, Tpm2, Chkb, Rpl10a, Sert1, Adora3, Arfgef1,
Nfib, Acp6, Plpp7, Vim, Cnot10, Tmem14c, Oxr1, Rfx7, Ncoa1, Dock9, Popdc2, Tnnt2, Tmem256, Tbca, Mapt, Ddit4l, Reck, Cav1, Pccb, Tagln, Myadm, Tmem212, Fmc1, Tmem41a, Pmvk,
Gpcpd1, Sparcl1, Mphosph8, Anp32a, Babam2, Cox10, Rpl10, Hmg20b, Mllt6, Itgb1bp2, Mavs, Glod5, Alas1, Zfp644, Tomm22, Clk4, Tacr1, Fundc1, Rnf10, Tnni3k, Herpud1, Cnn1, Rpl12, Abcb6, Ndrg4,
C20h6orf136, Mypn, Mrps33, Trex1, Atp5mc3, HIAT1, Selenop, Alkbh3, Sln, Zmynd8, Dcxr, Serping1, Gclm, Ivns1abp, Ndufb10, Ubr5, Lrp1, Fbln5, Cpt1b, Anxa5, Smad5, Gpx3, Pabir1, Cggbp1, Tns1,
Ldb3, Arap1, Micos10, Pyroxd2, Rbis, Coq10a, Tagln2, Hrg, Fez2, Chst10, Tfrc, Anxa1, Capn15, Mfn2, Sars1, Rcn3, Nol3, Mpc1, C13h1orf115, Pecr, Uba2, Cops4, Btbd10, Sparc, Rnf7,
Ptp4a3, Srrm2, Gypc, Tram1, Use1, Larp4b, Sugp2, Prkra, Emc10, Hmgn1, Sorbs2, Marchf6, Timm13, Srsf5, Hipk1, Kdelr1, Park7, Pdlim3, Rtl8a, Hcfc1r1, Usp5, Pcmtd2, Rnaset2, Trim28, Hmga2,
Wbp2

Down-regulated or lower (299):
Hprt1, Timm23, Cd74, Kansl2, Ndufb11, Map4k3, Col4a1, Gpc1, Ehd1, Timm21, Mylk3, Ntmt1, Egln3, Hibadh, Aifm1, Xirp1, Psmc5, Tomm20, Fth1, Cpd, Cd36, Rps11, Vdac3, Tle5, Coq7,
Pcca, Ppif, Calm2, Ran, Eef1b2, Tmod3, Adamts1, Acsl1, Mrps30, Mrpl45, Immt, Uqcrc2, Uqcc2, Itgb1, Tpt1, Mtmr2, Guk1, Mef2a, Hnrnpk, Akr1b1, Gja1, Clpx, Spcs3, Ppp2r1b, Ndufa3,
Thada, Plin3, Nnt, Mims1, Hspb6, Calm3, Scp2, Gabarap, Tpm1, Uqcrh, Cryab, Kat2b, Slc25a4, Retreg1, Lamtor1, Ndufb7, Rbpms2, Fos, Ap2m1, LOC690109, Pgk1, Echs1, Dlc1, Tmem50b, Rps10,
Dram2, Acot13, Pkp2, Bzw1, Psme1, Btg2, Hacd1, Macrod1, Rps3a, Fbxw5, Eif2s1, Cops9, Plec, Dsp, Mtus1, Abra, Eci3, Slc4a1ap, Tmod1, Fam162a, Acta2, Rps17, Ube2z, Mrpl17, Ccnd2,
Trim72, Napa, Esd, Fabp4, Rraga, Gbe1, Sod1, Acadl, Mrps28, Hypk, Rps20, Cox8b, Fhl2, Atp5mc1, Pmm2, Depp1, Ckm, Slc25a3, Pole4, Lmcd1, Rangrf, Suclg1, Sgcb, Rack1, Ppa1,
Psenen, Psma6, Rcan2, Ube2b, Slc38a2, Mrfap1, Dync1li2, Sar1b, Palm2akap2, Npc2, Rbm8a, Crat, Lmod2, Eif2s2, Lamtor3, Cycs, Ppp1r14c, Ldhb, Anapc5, Ccn2, C1qbp, Arhgap18, Phlda1, Dynll1, Hspb7,
Fermt2, Tmem11, Prph, Ccng1, Eif4e, Tuba1b, Arf5, Tpm4, Egln1, Ccdc141, Coa5, Atf3, Cnn3, Cnot2, Penk, Rab6a, Nrep, Pln, Pgam1, Cisd1, Bach1, Cavin3, Cfl1, Stmn1, Sub1,
Rnf114, Atp5f1c, Cdkn1a, Rps8, Psmb4, Cox5a, Ube2g2, Ndufs2, Mrps16, Atp5f1a, Ube2f, Hspa5, Hbs1l, Snw1, Atp5pb, Tnfrsf12a, Ndufaf8, Ppp1r3c, Hspb8, Pxmp2, Arid2, Bzw2, Ybx1, Pdk4, Ranbp9,
Tgm2, Ndufs7, Eef1g, Fh, Atp6v1c1, Ldha, Pdlim1, Ndufb8, Iqsec2, Prdx1, Psmd3, Nme2, Vegfb, Arf4, Agrn, Gadd45gip1, Timm17a, Cdc50a, Cdc42, Chpt1, Tsc22d1, Lgals1, Qki, LOC685548, Smyd2,
Hopx, Myl3, Mrps7, Fech, Araf, Atp5mc2, Rpl6, Ucp2, Ivd, Pdk2, Itm2c, Dcn, Apoo, Atp5mf, Plekhb2, Ndufs6, Wdr1, Gadd45a, Idh3g, Babam1, Rgs5, Wsb2, Ciapin1, Hspb3, Dst,
Mrps35, Mdh2, Mcrip2, Rrad, Sptbn1, Doc2g, Tmcc2, Klhl41, Inha, Amfr, Cavin1, Hsbp1, Acta1, Snx5, Mmp14, Acads, Fam174a, Rpsa, Col6a1, Sdhd, Pmpca, Rpl29, Psmc1, Obscn, Laptm4b,
Csrp3, Aldh6a1, Tcf4, Dot1l, Atp5po, Rpl32, Ppp2cb, Arl2bp, Pts, Lrpprc, S100a16, Prkar1a, Prdx2, Cdv3l1, Sod2, Actn2, Nap1l4, Eif4g2, Cd63, Ugp2, Sh3bgr, Osbpl9, Atp5f1d, Raly
